Silenced gene: KCNA5
Species: Homo sapiens
Database: CM4AI KOLF21J CRISPRi Gene Perturbation Atlas, Harmonizome

Up-regulated genes (308):
AARD, ABCA10, ABCB11, ABCB4, ABCC11, ABCF3, ABLIM3, ADA, ADGB, ADRA1D, AGAP2, ALDH3B1, ALLC, ANXA1, AOC1, AOC3, APOA5, ARL13A, ARMC12, ART4, ATF4, B4GALNT1, BCOR, BDKRB2, BIN2,
BLM, BSPH1, BTNL8, C16orf54, C1orf105, C2orf80, C3orf80, C4orf51, C6orf118, CAMK2A, CATSPERZ, CCDC152, CCDC163, CCDC186, CCDC198, CCL27, CCN5, CCNYL1, CENPU, CFAP100, CFAP141, CFAP45, CHCT1, CIMAP1D, CIMIP7,
CLDN9, CLEC20A, CLEC4D, CNOT7, COPS6, CPLANE2, CPLX4, CPN2, CSF1R, CX3CR1, CYB561D1, DCN, DCST1, DCST2, DES, DLX3, DNAJC5B, DOCK8, DRD2, EDN1, EMC6, ENPP6, ENTPD3, EPB42, ERFE,
ERVFRD-1, ESPN, FABP12, FAM111A, FAM124A, FAM240C, FCRLB, FGR, FNDC11, FNDC8, FOSB, FOSL2, GABARAPL1, GABRG1, GAGE10, GALNT18, GALR2, GAS2L3, GBP4, GC, GCM1, GLRA3, GLYATL1B, GMFG, GOLGA8R,
GPR27, GPR62, GPR85, GPRC5C, GSC, GUCY2F, H2AC15, H2BC1, HADH, HAS1, HCK, HEPHL1, HGD, HMGCS2, HPD, HSD17B1, HSPA1L, ICAM4, ICAM5, IDI2, IFIT1B, IGFBP1, IL31RA, INPP5F, IRX3,
ISL2, ITGAD, JPH2, JSRP1, KCNA6, KCNH6, KCNK2, KCNMB2, KLF5, KLHL35, LBP, LCN15, LIPH, LOC122539214, LOC124903233, LPO, LRRC19, LRRC43, LRRC56, LRRC63, LRRD1, LY6G5B, LY6H, LYG1, MAB21L3,
MAGIX, MAJIN, MID2, MIEF2, MITD1, MITF, MMP12, MMP13, MOB3C, MOCS3, MPIG6B, MSX1, MT1H, MYO6, NACA2, NECTIN3, NELL1, NENF, NICN1, NIM1K, NINL, NMBR, NNMT, NPSR1, NR1I3,
NR3C1, NUPR1, NUTM2F, OAS3, OLIG1, OPLAH, OPRL1, OR2A5, OR51L1, OR52K1, OR56A4, OTUD5, OXSR1, OXT, PARP10, PCBD2, PCDH8, PCDHA3, PCDHB13, PCDHB15, PCDHGB7, PCDHGC4, PDE3B, PDE9A, PGA5,
PI16, PIH1D1, PIK3IP1, PKD2L1, PLEK, PLEK2, PON1, PRB1, PRDM15, PROKR1, PRPF40A, PTGER3, PTGER4, PTGFR, PTPN20, PYROXD2, RAMAC, RBM24, RCN1, RECQL, RPUSD2, RRAD, RSAD2, S100G, SAXO2,
SBK3, SCARA5, SCML4, SEC14L3, SEL1L2, SERPINB4, SH2D4B, SH2D6, SHC2, SIGLEC11, SIX1, SIX3, SLC15A5, SLC16A8, SLC17A8, SLC19A2, SLC22A16, SLC35B1, SLC35G5, SLC39A4, SLC44A2, SLC46A3, SLC5A1, SLC5A9, SLC6A2,
SLC7A8, SMCR8, SMIM23, SMIM41, SPACA4, SPAG8, SPDYC, SPDYE6, SRFBP1, ST14, STARD6, STMND1, STUB1, TAF7, TAS2R1, TBC1D10C, TCERG1L, TCL1A, TEX36, TG, THEM6, THRSP, TMEM150B, TMEM176A, TMEM190,
TMEM200A, TMEM232, TMEM237, TMEM260, TMEM61, TNFRSF17, TPH1, TRIM13, TRIP4, TRMT61B, TSPAN16, TXNDC16, UBE2B, UBQLNL, UCHL5, UEVLD, UNC50, UNKL, USP35, VEGFD, VWA5A, WDR93, WFDC1, WFDC10B, WFDC6,
YBX3, YWHAE, YY2, ZNF446, ZNF608, ZNF70, ZNF703, ZNF93
